Organism: Homo sapiens
Source: Enrichr library Diabetes Perturbations GEO 2022
Set type: genes differentially expressed in disease samples or models against controls
Resource: https://appyters.maayanlab.cloud/#/Gene_Expression_T2D_Signatures

Up-regulated or higher (184):
RELT ECT2 ITLN1 CPA1 ZXDA CCK SCO2 WAS RAD51C ABCA6 SAMD5 CCDC88C GALNT13 MGAM TNFSF13 MMP3 SPINK1 GSTM3 RETN CFTR TAF4B ABO KRT16 ARSG FABP2
DMP1 LIPG PDX1 MOAP1 CEP85L ALPK2 SLC1A1 SYCE2 INPP4B CTRB1 RAD18 MASP1 GP2 CLDN7 DDI2 CCL28 KCNA1 PRAP1 GAST CELA3B SLC13A1 MUSK SLC30A2 CPA2 DUSP9
INHBA MYH13 FAM217A LMOD2 LY9 MYH1 DLGAP5 GLP1R CENPW GALR1 LEFTY1 UGT1A9 KLHL33 PLA2G5 FANCD2 IL22RA1 ARX ACTA1 GABRQ ATP2A1 GPR35 HNF4G CDC25C RBM41 KCNE3
SYNPO2L THBS4 GNAT3 KRT32 SETDB2 LEP FEV FSTL4 SCIN RPS12 SPDL1 SLITRK5 MUC4 PCDHGA5 ALPI CLDN2 MTCP1 IKZF1 SLC6A14 HMX3 SIM1 GLT8D2 RYR1 CD3D CRISPLD1
ASB5 KCNJ5 EDA2R GCFC2 DYRK3 SLC34A2 IAPP GPA33 AQP5 PCDHGA7 ADIPOQ KRT15 MYOT B3GNT2 CENPI GPR88 SPACA4 NKX3-2 GLCCI1 ABHD3 SLC9A3 EVI2B KRT6A FCGBP PNLIP
NXPE4 CLDN3 RAD51AP1 CELA1 CEP55 KRT7 OLFM4 CDC45 FMR1NB ILDR1 ONECUT2 ABCG5 NSUN7 LRR1 HSD11B2 GFOD1 MYH8 MUC3A XIRP2 MYOG CLCA1 TRIP13 MYO7B TMEM213 CELA2A
TMEM182 TNMD MYOZ3 SLC27A6 KCNA7 EFCAB11 MCOLN2 KRT17 KRT6B GABRB2 OTOA PLCH1 SPRTN DSCC1 CHRDL2 NEK2 PCDHGC5 DPP4 ADNP PBK SLC6A2 ONECUT3 SLFN5 XIRP1 MYH4
PRSS2 IRS4 PTAR1 NPAS1 TMEM95 KBTBD8 CAPSL LINGO3 PCDH17

Down-regulated or lower (171):
ACR, ACRBP, ACSM1, ADAMTSL2, ADAT1, ADGRB3, ADRA2B, AGER, AGXT2, AIRE, AKAIN1, ALB, ANKEF1, ANKRD45, APCS, APOA5, APOC3, APOH, ARK2C, ARL11, ASGR2, ASIC2, BANF2, BCAT1, BCO1,
BEND6, CACNA1F, CACNG2, CACNG4, CALB1, CALN1, CAPN11, CAPN12, CBLN1, CCDC24, CCDC38, CDHR3, CDK15, CHRNA5, CLDN22, CLRN1, CNIH2, CNNM1, CNR1, CNTN2, CRP, CSMD1, CST11, CTCFL, DCDC2C,
DIRAS1, DLEU7, DLX1, DLX2, DLX6, DMC1, DNAH1, DOK3, DRC5, DUSP26, ECEL1, EFCAB12, EFCC1, EIF4EBP3, EOMES, EPGN, F11, FBP1, FBXL2, FGA, FGG, FNDC4, FRMD3, FXYD2, FXYD7,
GCM1, GDF5, GNG8, GOT1L1, GPR141, GPR22, GRIK4, HAAO, HAMP, HOXA1, HOXB8, HS3ST4, HSD17B3, IL11, IL13RA2, IL17B, INHBC, ITIH4, KLHL35, LAIR1, LCAT, LENEP, LHX1, LONRF2, LRRC23,
LRRC7, LRRC73, LRRTM2, LRRTM4, MAB21L2, MCEMP1, MRPL23, MS4A14, MUC16, MYT1L, NOX1, NOXRED1, NPM2, NPPA, NRSN2, NTNG1, OAZ3, OPN1SW, OPRK1, PANX2, PAX8, PCDHA4, PDE11A, PDZK1, PHEX,
PLCD4, PLG, PLXNB3, PNMA3, PPEF2, PRDM8, PRLH, QPRT, RLBP1, RPGRIP1, RSPH10B, RSPO1, RTL1, SAA2, SAA4, SAG, SAMD11, SAMD13, SAP25, SERINC4, SERP2, SHANK1, SHISA6, SLAMF7, SLC45A1,
SOCS1, SPAG8, SPEM1, STRA8, SYCP2, SYN3, SYT1, SYT14, TBATA, THPO, TLX2, TMEM255A, TMEM59L, TMPRSS6, TNFSF15, TRPC7, UBE2QL1, UGT1A8, VGLL2, VWA3A, WT1

Set: GSE149468 Fasting-12Hrs Mm Stomach
Study: GSE149468
